# 3-Acetamidophenol-700 mg/kg in Corn Oil-Rat-Kidney-3d

Organism: Rattus norvegicus
Source: Enrichr library DrugMatrix
Set type: genes differentially expressed in rat or human cells and tissues after a compound
Resource: https://ntp.niehs.nih.gov/drugmatrix/

Up-regulated or higher (280):
Ipmk, Pdlim5, Mdc1, Kmt2b, Mgll, Prlr, Rpp25l, Pgap6, Stt3b, Nptxr, Xylb, Papolb, Klhl42, Mtdh, Plpp3, Hip1, Gapvd1, Abcb10, Kmt5a, Erg, Sertad2, Cyp4a8, Pkd2, Slc4a4, Src,
Ints13, Cpd, Gadd45a, Nlgn2, Prph, Desi2, Slc4a1, Cavin1, Ppargc1a, Gldc, Acsl1, Hspa5, Cdkn1c, Cisd2, Banf1, Kdm5b, Atp6v1a, Rai14, Asxl1, Dgkg, Casr, Asic3, Ccnt2, Bach1, Klf4,
Loxl2, Gsta2, Cdc50a, Galm, Hao2, Nf1, Igfbp5, Ddx6, Map3k12, Faap24, Palm2akap2, Yme1l1, Tmed7, Mrps5, Trrap, Alcam, Sc5d, Gdf15, Dnajc3, Mgat3, Il6st, Irf2bpl, Pxmp4, Chd7, Msl2,
Igfbp3, Papss1, Prkaa2, Smad5, Chd4, Tsn, Avpr2, Pum1, Oxr1, Camk2n1, Atp2b1, Capn15, Dpf1, Rnls, Hrg, Glul, Copz1, Ybx1, Eps8, Magt1, Dyrk2, Zfp36l1, Msi2, Serpini2, Galnt2,
Wdfy1, Camk2g, Ahdc1, Adora3, Pabir1, Tsc22d4, Enpp1, Lman1, Inhbe, Scn4a, Enpep, Adamts1, Wdr37, Bckdhb, Ednrb, Glod5, Nr2f2, Prelid1, Bcr, Abcc1, Tor1aip1, Anp32a, Tob2, Mapre1, Rab8b,
LOC682217, Creg1, Klf7, Lamp2, Sars1, Cd47, Slc25a30, Vapb, Mrpl18, Bmpr2, Myo9b, Rbm25l1, Mecp2, Dapk1, Zeb1, Top1, Mrpl43, Trio, Psmd4, Pcmtd2, Acta2, Wbp1l, Zbtb7a, Foxa3, Rcor1,
Apoc1, Secisbp2l, Mtmr9, Syt17, Csde1, Kti12, Fth1, Cdc42, Psma4, Ptprj, Clcn1, Etv5, Tcf4, Fos, Pnrc1, Id2, Eif3a, Mau2, Usp2, Rpp14, Zcchc7, Cideb, Zdhhc20, Arhgef12, Abi1,
Pdpk1, Jmjd1c, Stx7, Plaa, Bend5, Tmed9, Vps51, Maf, Tacr1, Ube2b, Cxxc5, Vdr, Add3, Rfc5, Popdc2, Agtrap, Jun, Scd2, Dusp6, Cyp51, Pgap2, Ghdc, Uty, Ppm1f, Kcna2,
Nup214, Abtb2, Mxd4, Alpk3, Purb, Stat3, Hand1, Paics, Atp6v1c1, Isg20l1, Sult2a2, Dst, Qki, Pola2, Srrm2, Pld2, Zfp354a, Fam120a, Pcsk7, Papola, Hipk2, Ccng1, Dao, Olig1, Rbms3, Med1,
Slc22a12, Bmpr1a, Pecr, Ppp3ca, Cfl1, Utp3, Pts, Spon1, Akap4, Klf9, Slc17a5, Chst10, Kmt2e, Alb, Csad, Znrf1, Cpne3, Cyp26b1, Dusp2, Nfib, Pdia3, Rassf5, Ube2g1, Lrp6, Espn,
Trib1, Sert1, Klf6, Adipor2, Brd2, S100b, Tnf, Perp, Mag, Ibsp, Mmp2, Tpp1, Cdk19, Mpp1, Gda, P4ha1, Ddx24, Sfxn5, Gpr21, Ctsl, Mrpl45, Trappc5, Mef2a, Adap2, Abcc4,
Ppp4r3a, Txnip, Baat, Hmga2

Down-regulated or lower (320):
Rps19, Decr1, Ldhb, Ndufb5, Mrps12, Cuta, Pfdn5, Psme1, Stmn1, Prdx2, Lrpap1, Eif4a1, Srsf5, Acss2, Btbd1, Akr7a3, Fbln5, Defb1, Sostdc1, Tspan3, Galnt11, Guk1, Higd2a, Tst, Cox5a,
Smpd1, Sdhd, Bcap31, Crtap, Sf3b2, Crym, Rack1, Fuom, Tpt1, Taldo1, Lactb2, Gdi2, Cstb, Atp5mc2, Rpl6, Mrps33, Sub1, Pbld1, Rps3a, RGD1564906, Micos10, Mpc1, Sdhb, Tmem50a, Sft2d1,
Vdac2, Cryz, Rheb, LOC690109, Rhoc, Pccb, Rpl10, Sdcbp, Rpl32, Pgam1, Aldh6a1, Gpx3, Sptbn1, Bri3, Gbe1, Slc25a3, Nit1, Wfdc2, Sumo3, Rida, Osgin1, Uba2, Rps10, Pyroxd2, LOC103690178,
Pnp, Eif5, Acadm, Btf3, Nipsnap1, Dram2, Eif4g2, Grhpr, Mtmr11, Sar1b, Selenop, Pnpla2, Apoo, Scoc, Atrnl1, Fh, Marchf6, Acox1, Grpel1, Hsbp1, Trappc1, Cox14, Plbd2, Mif, Gatm,
Msrb1, Sod1, Zfand6, Mrps25, Ldhal1, Tbce, Mat2b, Atp5f1c, Cisd1, Tubb4b, LOC302085, Ctbp1, Hexa, Atp1b1, Fxyd2, Hadh, Ppp1cb, Atp5mc1, Nherf1, Nnt, Uqcrc2, Rab29, Oxa1l, Iah1, Thnsl2,
Rps17, Cox7b, Cops4, Pttg1ip, Rab11a, Ethe1, Dstn, Tns1, Gstt3, Atp5po, Rps11, Tmlhe, Plpbp, Cryab, Maf1, Ndufa3, Sypl1, Acy1, Rbm39, Esd, Cmpk1, Gspt1, Hspa8, Rpl12, Ndufb8,
Coa5, Mrpl53, Rpl39, Dnpep, Snw1, Plac8, Cx3cl1, Dcxr, Ndufs7, Pkig, Atp6ap2, Furin, Rnasek, Nme2, Skap2, St3gal6, Rexo2, Pacc1, Abhd14b, Calb1, Hspe1, Atp5f1d, Rps6, Mcee, Pole4,
Mrfap1, Tprg1l, Kgd4, Ubl3, Mcrip2, Ppp1cc, Myh9, Odc1, Col4a1, Selenof, Ldha, Nedd4, Wbp2, Trap1, Bkgd, H1f0, Gnb1, Inmt, Rpl29, Cela1, Aadat, Gstp1, Apoe, Serp1, Slc22a2,
Cxcl12, Nat8f3, Tomm22, Cd63, Snx6, Fahd2a, Calm3, Hnrnpm, Rraga, Tmem176a, Rbp1, Itpa, Ap2m1, Ugdh, Adss2, Degs1, Vps29, Cndp1, Ahcy, Dpp4, Snx5, Nudt4, Adi1, Npc2, Etnk1,
Spp2, Wdr1, G0s2, Cltrn, Mccc1, Cltc, Krt7, Psmb7, Dio1, Ltbp4, Haao, Atp5pb, Sephs2, Serf2, Lmbrd1, Eef1b2, Smim7, Gclc, Vdac3, Psmb3, Snx3, Lamp1, Mgat4b, Rbis, Acsm2,
Tmem256, C1qbp, Fmc1, Tmem14c, Tbca, Atp5mc3, Txn1, RT1-Da, Ndfip1, Folr1, Ivns1abp, Ankrd13c, Anpep, Psma5, Cdo1, Rnf5, Cd74, Cox7a2l, Tram1, Hbs1l, Cmbl, Slc22a1, Copa, Rab5if, Epcam,
Rps20, Kiaa1191, Slc22a18, Akr1a1, Calml4, Prdx1, Ephx2, Phb2, Mrpl17, Psph, Rps15, Pah, Mrps23, Rpl23, Ostf1, Mdh2, Sparc, Plpp2, Eci3, Calm2, Comt, Lrp2, Lamtor1, Rnf10, Cyb5a,
Glb1, Ndufa5, Phpt1, Col4a5, Slc3a1, Pcbp1, C18h18orf32, Fbp1, RGD1561181, Ezr, Cops9, Clpx, Mrpl15, Anxa1, Ccdc47, Hmgn1, Samm50, Cycs, Tff3, Ndufa10l1
